Gene set: PLK1
Species: Homo sapiens
Database: Harmonizome dataset CM4AI KOLF21J CRISPRi Gene Perturbation Atlas
Description: polo-like kinase 1.  (NCBI Entrez Gene Database, 5347)
Set type: gene perturbation
Association: gene-gene perturbation associations by differential expression of gene A following perturbation of gene B
Measurement: gene expression by RNA-seq

Increased expression (75):
ZFPM1, LAMA3, ARHGEF35, PHF11, IQANK1, CDK5R1, TGFBR3L, NOP9, SPRYD4, CFAP418, TMCO6, TERT, PLBD2, LIPE, ACBD7, PDGFRB, DNAI1, KLF11, FRMD3, MVK, PARP6, MED27, PTGES, H2AC4, GDA,
MYH11, LYSET, CLBA1, H1-4, NKAPD1, TENT4B, CLDN19, APOBEC3F, ARMC5, DOK1, CASP10, GSTM4, GRIA1, ADAP2, ABHD4, CLUL1, PIP4K2C, MINDY1, AGER, PCSK9, ERCC5, EAF2, EXOSC8, SEMA7A, RGPD6,
WDR90, TTLL6, LRRC9, CAB39L, GNMT, DNAH6, LRRC39, SLCO5A1, CHMP5, CHIT1, INTS15, LRRC41, DFFA, DIS3L2, B3GAT2, ASB12, EIF4EBP3, SNURF, TOX3, ACYP1, ZNF114, KDF1, NMT1, PCBP2, VEGFA

Decreased expression (52):
SNAPC3, PEX16, GSN, MTO1, ALKAL2, AGPAT2, ADAMTS14, EMC9, HMGCL, C15orf61, PIM3, GLT8D2, NT5DC2, RELL1, GIPC1, DHX34, DERL1, LZIC, CPNE1, DAD1, PPARGC1B, SPRTN, ZNF689, ZSWIM8, IFNGR1,
NBPF12, SRPX, GCNT2, NADSYN1, GDAP2, CELSR2, GRIK2, RAD9A, SMCO4, LHX4, SMIM13, ASH2L, PHPT1, HLCS, NFKBIB, UQCC6, KDM4C, NR2C2, RRN3, EXOSC10, EIF4E2, LTBP1, RPL11, MYO1F, SRRM4,
IQCK, TADA2A
